Organism: Homo sapiens
Source: Enrichr library LINCS L1000 Chem Pert
Set type: genes differentially expressed after treatment with a drug or compound
Resource: https://clue.io/

Up-regulated or higher (30):
APBB2, ATRAID, BST2, CCDC85B, CD52, CDC25B, CYBRD1, DNAJC12, ID2, IFITM1, IFITM2, IFITM3, JADE2, KAT6B, LAMP1, LDB2, MINDY1, MPO, NTS, OBSL1, PBX1, PEG10, PPP3CA, SELENOP, SIDT2,
SLC7A8, SOX4, SYT1, TENT5A, TPP1

Down-regulated or lower (49):
THBD, FOSL1, CIAO3, DHRS2, TUBB2A, BTG3, GPX2, EDN1, FERMT2, FHL1, SGK1, MGLL, DEPP1, SERPINE1, STAT1, HBEGF, RCAN1, PLOD2, STK17A, PNP, GBP1, CXCL9, FABP5, SNX7, ASRGL1,
MET, PHB1, CCND1, PLA2G2A, CCN2, NEDD9, DLC1, MYO1B, IL1R2, ADGRG6, NRIP1, NT5E, CDH1, DKK1, CST6, CDKN1A, GAL, MAFF, PDGFA, CAV2, FZD5, PCCB, CSTA, LYZ

Gene list: LJP005 HS578T 24H-WH-4-025-0.12
